Organism: Homo sapiens
Source: Enrichr library LINCS L1000 Chem Pert
Set type: genes differentially expressed after treatment with a drug or compound
Resource: https://clue.io/

Up-regulated or higher (69):
IGFALS, TM4SF1, IFT74, P2RY2, JAG1, DDX27, P4HA2, CARMIL1, MPP3, DUT, EDEM2, RBCK1, SYNRG, EI24, P2RY14, BAZ2A, PATJ, APOE, ALOX5AP, KIAA0319, QKI, MEAK7, ADH5, PNP, DECR2,
ZNF629, DLEC1, TF, PPIA, HTR5A, KDM4A, INHBE, ALDOB, TCF20, HUS1, ODR4, COL4A3, NR0B2, NRXN2, ITM2B, TAOK2, NR3C1, APOD, ZNF33B, GJB3, KIF18B, HSPA13, UTP14A, IDH3A, BCL7C,
ZNF365, PHC1, GP9, ITSN2, GTF2H3, NTS, CXCL8, LETM1, CMAS, CYP2C9, HUNK, EID1, ZNF821, PPFIBP2, AHCYL2, RACGAP1, NTRK2, CCND2, KCNK7

Down-regulated or lower (90):
- ABCF2 (ATP binding cassette subfamily F member 2)
- ACHE (acetylcholinesterase (Yt blood group))
- ADAMTS2 (ADAM metallopeptidase with thrombospondin type 1 motif 2)
- ADGRE5 (adhesion G protein-coupled receptor E5)
- ADM (adrenomedullin)
- ADPRH (ADP-ribosylarginine hydrolase)
- AKR1C1 (aldo-keto reductase family 1 member C1)
- AKT1 (AKT serine/threonine kinase 1)
- ALDH18A1 (aldehyde dehydrogenase 18 family member A1)
- ALX3 (ALX homeobox 3)
- APBB2 (amyloid beta precursor protein binding family B member 2)
- AQP1 (aquaporin 1 (Colton blood group))
- ASPM (assembly factor for spindle microtubules)
- ATP6V1D (ATPase H+ transporting V1 subunit D)
- BCL2L10 (BCL2 like 10)
- BMP1 (bone morphogenetic protein 1)
- C10orf95 (chromosome 10 open reading frame 95)
- C5 (complement C5)
- C6orf62 (chromosome 6 open reading frame 62)
- CACNB1 (calcium voltage-gated channel auxiliary subunit beta 1)
- CASP3 (caspase 3)
- CCL18 (C-C motif chemokine ligand 18)
- CCL5 (C-C motif chemokine ligand 5)
- CD6 (CD6 molecule)
- CDC42 (cell division cycle 42)
- CEP135 (centrosomal protein 135)
- CHD8 (chromodomain helicase DNA binding protein 8)
- CHI3L1 (chitinase 3 like 1)
- CLCNKB (chloride voltage-gated channel Kb)
- CLN5 (CLN5 lysosomal BMP synthase)
- CNDP2 (carnosine dipeptidase 2)
- CNOT6 (CCR4-NOT transcription complex subunit 6)
- CNTFR (ciliary neurotrophic factor receptor)
- COPB2 (coat protein complex I subunit beta 2)
- CRB1 (crumbs cell polarity complex component 1)
- CRK (CRK proto-oncogene, adaptor protein)
- CRYZ (crystallin zeta)
- DDX3X (DEAD-box helicase 3 X-linked)
- DICER1 (dicer 1, ribonuclease III)
- DOCK9 (dedicator of cytokinesis 9)
- EAF2 (ELL associated factor 2)
- EHMT1 (euchromatic histone lysine methyltransferase 1)
- EIF1 (eukaryotic translation initiation factor 1)
- ETF1 (eukaryotic translation termination factor 1)
- EYA2 (EYA transcriptional coactivator and phosphatase 2)
- FAM222B (family with sequence similarity 222 member B)
- FEV (FEV transcription factor, ETS family member)
- GATA3 (GATA binding protein 3)
- GGA1 (golgi associated, gamma adaptin ear containing, ARF binding protein 1)
- HSPH1 (heat shock protein family H (Hsp110) member 1)
- HTRA1 (HtrA serine peptidase 1)
- KLHL21 (kelch like family member 21)
- MACF1 (microtubule actin crosslinking factor 1)
- MAPKAPK2 (MAPK activated protein kinase 2)
- MELK (maternal embryonic leucine zipper kinase)
- MYBL2 (MYB proto-oncogene like 2)
- NALF2 (NALCN channel auxiliary factor 2)
- NEK3 (NIMA related kinase 3)
- NPEPL1 (aminopeptidase like 1)
- NUS1P3 (NUS1 pseudogene 3)
- PAK6 (p21 (RAC1) activated kinase 6)
- PGRMC1 (progesterone receptor membrane component 1)
- PHKB (phosphorylase kinase regulatory subunit beta)
- PKLR (pyruvate kinase L/R)
- PLXNA1 (plexin A1)
- POLG2 (DNA polymerase gamma 2, accessory subunit)
- POP4 (POP4 ribonuclease P/MRP subunit)
- PPP1R14B (protein phosphatase 1 regulatory inhibitor subunit 14B)
- RAP1GAP (RAP1 GTPase activating protein)
- RECK (reversion inducing cysteine rich protein with kazal motifs)
- RFX5 (regulatory factor X5)
- RIDA (reactive intermediate imine deaminase A)
- RPA1 (replication protein A1)
- RPL18 (ribosomal protein L18)
- RPL39L (ribosomal protein L39 like)
- RUSF1 (RUS family member 1)
- RUVBL1 (RuvB like AAA ATPase 1)
- RXYLT1 (ribitol xylosyltransferase 1)
- SCNN1A (sodium channel epithelial 1 subunit alpha)
- SEC61A2 (SEC61 translocon subunit alpha 2)
- SH3BP5 (SH3 domain binding protein 5)
- SIKE1 (suppressor of IKBKE 1)
- SLC3A2 (solute carrier family 3 member 2)
- SMNDC1 (survival motor neuron domain containing 1)
- SOX11 (SRY-box transcription factor 11)
- SSTR3 (somatostatin receptor 3)
- VAT1 (vesicle amine transport 1)
- VPS72 (vacuolar protein sorting 72 homolog)
- XBP1 (X-box binding protein 1)
- ZMYM2 (zinc finger MYM-type containing 2)

Gene list: CPC006 SW948 6H-tg101348-11.1
